Gene set: CRCGN016_MCF10A.WT.HP_24H:L13
Species: Homo sapiens
Database: Harmonizome dataset Carcinogenome Chemical Perturbation Carcinogenicity Signatures
Description: 1,2,3-trichloropropane 100.3 um perturbation at 24 h in MCF10A.WT.HP (Carcinogenome)
Set type: small molecule perturbation
Association: gene-small molecule perturbation associations by differential expression of gene following small molecule perturbation
Measurement: gene expression by L1000 assay

Increased expression (18):
STAP2 CLNS1A RSF1 AAMDC ALG8 EMSY NARS2 THAP12 SESN1 EPN2 TIMM22 UVRAG PIK3C2B SPAG5 DUSP11 CNIH3 EAPP SOX13

Decreased expression (21):
MSMO1, DSG2, CAB39, HMGCS1, KRT14, PCNA, MTERF3, HEATR1, CLTB, CANT1, AP5S1, ESF1, DIO3, INSM1, KRT31, CSTA, AMHR2, RELN, PRELP, SNRPB2, ZNF671
